IQ 1_SW 1271
Homo sapiens, Harmonizome dataset Tahoe Therapeutics Tahoe 100M Perturbation Atlas

IQ 1 perturbation in SW 1271 cell line (Tahoe Therapeutics)

Set type: drug perturbation
Association: gene-drug perturbation associations by differential expression of gene following drug perturbation
Measurement: gene expression by RNA-seq

Increased expression (100):
- FTH1 (ferritin heavy chain 1)
- GAPDH (glyceraldehyde-3-phosphate dehydrogenase)
- EEF2 (eukaryotic translation elongation factor 2)
- SMAD3 (SMAD family member 3)
- HIVEP2 (HIVEP zinc finger 2)
- HLA-B (major histocompatibility complex, class I, B)
- IGFBP3 (insulin like growth factor binding protein 3)
- IFIT2 (interferon induced protein with tetratricopeptide repeats 2)
- GOLGB1 (golgin B1)
- SRRM2 (serine/arginine repetitive matrix 2)
- RNF213 (ring finger protein 213)
- B2M (beta-2-microglobulin)
- ARHGEF12 (Rho guanine nucleotide exchange factor 12)
- SQSTM1 (sequestosome 1)
- MBNL2 (muscleblind like splicing regulator 2)
- FLNA (filamin A)
- NEDD4L (NEDD4 like E3 ubiquitin protein ligase)
- HLA-C (major histocompatibility complex, class I, C)
- MAP4K4 (mitogen-activated protein kinase kinase kinase kinase 4)
- EXT1 (exostosin glycosyltransferase 1)
- OASL (2'-5'-oligoadenylate synthetase like)
- YBX3 (Y-box binding protein 3)
- RPL12 (ribosomal protein L12)
- SFTPA2 (surfactant protein A2)
- HSPA8 (heat shock protein family A (Hsp70) member 8)
- NCEH1 (neutral cholesterol ester hydrolase 1)
- GPX4 (glutathione peroxidase 4)
- PPP1R15A (protein phosphatase 1 regulatory subunit 15A)
- SPTBN1 (spectrin beta, non-erythrocytic 1)
- ACTG1 (actin gamma 1)
- RPL19 (ribosomal protein L19)
- FNDC3A (fibronectin type III domain containing 3A)
- LOC102724023 (glutamine amidotransferase class 1 domain containing 3B)
- SLC16A3 (solute carrier family 16 member 3)
- CALR (calreticulin)
- MYH9 (myosin heavy chain 9)
- RPS17 (ribosomal protein S17)
- SIK3 (SIK family kinase 3)
- CSRNP1 (cysteine and serine rich nuclear protein 1)
- NUMA1 (nuclear mitotic apparatus protein 1)
- KIF5B (kinesin family member 5B)
- CRIM1 (cysteine rich transmembrane BMP regulator 1)
- NR4A2 (nuclear receptor subfamily 4 group A member 2)
- CHD3 (chromodomain helicase DNA binding protein 3)
- SF3A1 (splicing factor 3a subunit 1)
- ADM (adrenomedullin)
- SF3B1 (splicing factor 3b subunit 1)
- TMED9 (transmembrane p24 trafficking protein 9)
- CCL5 (C-C motif chemokine ligand 5)
- PDE10A (phosphodiesterase 10A)
- SHB (SH2 domain containing adaptor protein B)
- RNF20 (ring finger protein 20)
- PRRC2C (proline rich coiled-coil 2C)
- BRD2 (bromodomain containing 2)
- NSD1 (nuclear receptor binding SET domain protein 1)
- TSPYL2 (TSPY like 2)
- PABPC1 (poly(A) binding protein cytoplasmic 1)
- AEBP2 (AE binding protein 2)
- PDZD8 (PDZ domain containing 8)
- CTNND1 (catenin delta 1)
- SATB2 (SATB homeobox 2)
- DDX39B (DExD-box helicase 39B)
- ABTB2 (ankyrin repeat and BTB domain containing 2)
- RPL7A (ribosomal protein L7a)
- TTC28 (tetratricopeptide repeat domain 28)
- ZC3H13 (zinc finger CCCH-type containing 13)
- EP300 (EP300 lysine acetyltransferase)
- ATP10D (ATPase phospholipid transporting 10D (putative))
- SPTAN1 (spectrin alpha, non-erythrocytic 1)
- BRD8 (bromodomain containing 8)
- TUT7 (terminal uridylyl transferase 7)
- FUS (FUS DNA/RNA binding protein)
- MGA (MAX dimerization protein MGA)
- AHNAK2 (AHNAK nucleoprotein 2)
- GIGYF2 (GRB10 interacting GYF protein 2)
- CHD4 (chromodomain helicase DNA binding protein 4)
- NFE2L2 (NFE2 like bZIP transcription factor 2)
- SEPTIN9 (septin 9)
- YJEFN3 (YjeF N-terminal domain containing 3)
- APOLD1 (apolipoprotein L domain containing 1)
- ASPM (assembly factor for spindle microtubules)
- SVIL (supervillin)
- DDIT4 (DNA damage inducible transcript 4)
- BRD4 (bromodomain containing 4)
- IFITM3 (interferon induced transmembrane protein 3)
- BAZ1B (bromodomain adjacent to zinc finger domain 1B)
- HSP90AA1 (heat shock protein 90 alpha family class A member 1)
- MAD1L1 (mitotic arrest deficient 1 like 1)
- AREG (amphiregulin)
- NR4A3 (nuclear receptor subfamily 4 group A member 3)
- MCFD2 (multiple coagulation factor deficiency 2, ER cargo receptor complex subunit)
- RPS3 (ribosomal protein S3)
- C1D (C1D nuclear receptor corepressor)
- CD55 (CD55 molecule (Cromer blood group))
- TPR (translocated promoter region, nuclear basket protein)
- NAV2 (neuron navigator 2)
- ADIPOR1 (adiponectin receptor 1)
- QKI (QKI, KH domain containing RNA binding)
- PALM2AKAP2 (PALM2 and AKAP2 fusion)
- YWHAE (tyrosine 3-monooxygenase/tryptophan 5-monooxygenase activation protein epsilon)

Decreased expression (100):
HSPA5, VIM, ERRFI1, BIRC6, UACA, ERO1A, SERPINE2, RAI14, HMGA2, TM4SF1, CANX, TAF1D, ZNF292, MAPKAP1, NDRG1, KCNMA1, PRKCA, ZBTB20, HSP90B1, IL1RAP, ATXN1, ATM, GPC6, TANC2, HILPDA,
MEF2A, ZMYND8, ARPC2, ZBTB35, PTK2, NF1, DCBLD2, ELL2, DNER, SEPTIN7, SCD, MARCKS, SEMA4B, SRPK2, TMSB10, SMURF2, CD44, ASPH, MAP1B, TMEM123, PHF20, OSMR, LRPPRC, THSD4, PCNX4,
WAC, CLIP1, PYGL, BMPR2, RTN4, PNISR, HNRNPK, TPD52, FMN1, ELF2, PICALM, ZFAND3, GOLGA4, NFKBIZ, DENND4A, RAB1A, FBXO11, TUT4, CALU, MT2A, MARK3, BRIP1, COG6, LCORL, HDAC9,
ACER3, KPNB1, RPL27A, ERC2, PBX3, UBE2E2, TRPC4AP, NKTR, EPC1, MYO10, ATP13A3, CTNNA1, MARCHF6, BZW1, S100A9, FARP1, SLC25A37, UBE2E1, RPL34, DTNA, AKT3, RBMS1, PPFIA1, DERA, TMEM158
